Gene list: CRCGN008_HEPG2_24H:D17
Species: Homo sapiens
Database: Harmonizome dataset Carcinogenome Chemical Perturbation Carcinogenicity Signatures
Description: o-nitrosotoluene 2.55 um perturbation at 24 h in HEPG2 (Carcinogenome)
Set type: small molecule perturbation
Association: gene-small molecule perturbation associations by differential expression of gene following small molecule perturbation
Measurement: gene expression by L1000 assay

Increased expression (21):
CYCS HERC6 RPP38 INPP4B GNAI1 EVL GSTZ1 GPATCH8 EGF PLSCR3 GHR PIH1D1 RRS1 JADE2 FOS TBP ALG5 GATA2 CHEK2 CEMIP2 RCOR1

Decreased expression (40):
- OXA1L (OXA1L mitochondrial inner membrane insertase)
- VAT1 (vesicle amine transport 1)
- USP6NL (USP6 N-terminal like)
- CD320 (CD320 molecule)
- CCNB1 (cyclin B1)
- HLA-DMA (major histocompatibility complex, class II, DM alpha)
- TLCD3A (TLC domain containing 3A)
- CCNB2 (cyclin B2)
- DNAJB6 (DnaJ heat shock protein family (Hsp40) member B6)
- WASHC4 (WASH complex subunit 4)
- CHIC2 (cysteine rich hydrophobic domain 2)
- INSIG1 (insulin induced gene 1)
- FHL2 (four and a half LIM domains 2)
- KDM5C (lysine demethylase 5C)
- ALDH1A1 (aldehyde dehydrogenase 1 family member A1)
- KLHL25 (kelch like family member 25)
- TRAF3IP2 (TRAF3 interacting protein 2)
- NOX5 (NADPH oxidase 5)
- FABP5 (fatty acid binding protein 5)
- RNF167 (ring finger protein 167)
- TTPA (alpha tocopherol transfer protein)
- ENOPH1 (enolase-phosphatase 1)
- MKS1 (MKS transition zone complex subunit 1)
- RBM34 (RNA binding motif protein 34)
- S1PR2 (sphingosine-1-phosphate receptor 2)
- MAST4 (microtubule associated serine/threonine kinase family member 4)
- OR7A17 (olfactory receptor family 7 subfamily A member 17)
- CDC50A (cell division cycle 50 P4-ATPase accessory subunit A)
- IKZF4 (IKAROS family zinc finger 4)
- HHLA2 (HHLA2 member of B7 family)
- RRAGB (Ras related GTP binding B)
- RGSL1 (regulator of G protein signaling like 1)
- GDPD2 (glycerophosphodiester phosphodiesterase domain containing 2)
- SLC6A2 (solute carrier family 6 member 2)
- SGMS1 (sphingomyelin synthase 1)
- HNMT (histamine N-methyltransferase)
- FSHB (follicle stimulating hormone subunit beta)
- OR3A3 (olfactory receptor family 3 subfamily A member 3)
- COQ8B (coenzyme Q8B)
- APH1B (aph-1B gamma-secretase subunit)
